Gene set: CPC005 HT29 6H-BRD-K31342827-10.0
Species: Homo sapiens
Database: Enrichr library LINCS L1000 Chem Pert
Set type: genes differentially expressed after treatment with a drug or compound
Resource: https://clue.io/

Up-regulated or higher (61):
ABCB6, ABCF2, ADCK2, ADH5, AMOT, ARHGAP11A, ARHGAP28, ARHGEF2, ARID1A, ATN1, ATP5PF, BATF, BGN, BNIP3, CA12, CACNA1D, CACYBP, CBFA2T2, CDC45, CDK16, CDK2AP1, CEP290, CLTA, COPS8, CRISP1,
CRTAP, CTNNA1, DECR2, DNAJC24, DPT, DSG2, DSN1, DTNB, EP400, FGA, FN1, FXYD5, FZR1, GNAT1, HLA-DMA, ICAM1, IGFBP1, IL1R2, IMPG1, ITCH, ITGB4, LINC01565, LY75, NAXD, NIPSNAP2,
NOTCH1, NPM1, P4HA2, PAN2, PREPL, PTPN22, PTPRC, RAD50, RNH1, ST8SIA3, TAF1A

Down-regulated or lower (56):
AASS, ADK, AGK, AGPAT1, ALDH9A1, ARHGEF16, ARID4B, ARPP19, ATG9A, ATXN7L1, AURKA, BCAR3, BMP7, CACNA1I, CALM1, CASKIN2, CHKB, CLPTM1, CMPK1, CNOT4, COMMD4, COX7A2, CREB3L1, CREM, CTTN,
CUL9, CYB561, DEFB1, DIRAS3, DSP, EBP, EHD3, ELK4, FUBP1, IDS, IFI44L, IMP4, KAZALD1, KAZN, LILRA6, LRPAP1, MVB12B, MYO10, NOS3, NOSIP, NPHP4, NTRK2, NUP214, PKP3, PPID,
PPP1R14B, PPP1R7, RRN3, SNHG20, TFDP1, UTP25
